nod2 21335489 hek293 lof human gpl570 gds4416
Homo sapiens, Enrichr library TF-LOF Expression from GEO

Study: GDS4416
Set type: genes differentially expressed after knockdown, knockout, mutation or overexpression of the named gene
Resource: http://www.ncbi.nlm.nih.gov/geo/

Up-regulated or higher (918):
1569277_AT, 216065_AT, 216406_AT, 223641_AT, 229549_AT, 230917_AT, 232047_AT, 232784_AT, 235848_X_AT, 235928_AT, 236369_AT, 238629_X_AT, 240921_AT, 242169_AT, 242801_AT, 243745_AT, A2M-AS1, AA046294, AA053875, AA114990, AA608834, AA668763, AA707390, AA781404, AA825510,
AADAT, ABAT, ABHD6, ACADM, ACP3, ACSL6, ACSM3, ACTA2, ADAM9, ADAMTS18, ADCK2, ADGRL3, AF075065, AF075080, AF085902, AF087965, AFG3L1P, AGA, AGGF1, AGPAT5, AI057239, AI097560, AI131537, AI189822, AI307760,
AI357639, AI417117, AI669495, AI709335, AI742901, AI760944, AI768374, AI796536, AI816281, AI862542, AI885066, AI885742, AI953762, AIG1, AIP, AK021486, AK021679, AK021807, AK022136, AK023870, AK025017, AK025143, AK025194, AK026659, AK026792,
AK027199, AK093205, AK098147, AK2, AL049260, AL049283, AL110176, AL119189, AL832577, AL832916, AL833766, ALDH1A1, ALDH1L2, ALG2, ALG5, AMZ1, ANKIB1, ANKRD11, ANKRD13C, ANKRD13C-DT, ANKRD26, ANKRD46, ANOS1, ANXA4, AP1G1,
AP1S2, APRT, ARF4, ARHGEF26, ARL6IP1, ARL8B, ARMCX4, ARPC4, ARRDC4, ASB13, ASB4, ASPH, ATG7, ATMIN, ATP11B, ATP13A3, ATP13A4, ATRAID, AU145040, AU145144, AU157881, AV699637, AV704017, AV724916, AW024635,
AW205381, AW439242, AW450428, AW516665, AW629387, AW663083, AW792857, AZI2, B3GALNT1, B3GALT6, B9D1, BANP, BBS2, BBS7, BC013926, BC015357, BC020585, BC020820, BC020911, BC025322, BC028053, BC031944, BC032911, BC033702, BC034626,
BC037907, BC037927, BC038578, BC039383, BC040864, BC041466, BCAP29, BCKDHB, BCL6, BE222041, BE408975, BE463978, BE502902, BE645154, BE899474, BE962709, BEX1, BF059617, BF109910, BF222929, BF223464, BF432065, BF448046, BF513820, BF939569,
BF940192, BF969544, BG533580, BM724257, BOLA1, BPHL, BRK1, BROX, BSPRY, BTD, C15orf62, C16orf46, C18orf32, C1orf174, C3orf80, C6orf120, C9orf72, CACTIN, CAMK2A, CAPS, CASK, CAV1, CAV2, CBFB, CCDC121,
CCDC26, CCDC42, CCNE2, CD164, CD300C, CD47, CD6, CDH1, CDHR1, CDIPT, CDKN2B-AS1, CDS1, CDT1, CELSR3, CENPBD1P, CENPN, CEP15, CEP89, CFAP68, CFAP70, CFDP1, CGREF1, CHAC2, CHCHD4, CHCHD6,
CHD2, CHD9, CHMP1A, CHMP3, CHRNB3, CHST7, CIAPIN1, CISD2, CKLF, CLDN1, CLDN10, CLDN23, CLDND1, CLGN, CLTRN, CMC2, CMC4, CMTM4, CMTR2, CNBP, CNEP1R1, CNIH4, CNOT1, COG4, COL14A1,
COQ9, COTL1, COX4I1, CPQ, CRAMP1, CRBN, CREB3L1, CRNDE, CSN1S1, CSNK1G3, CSPG5, CTBS, CTH, CTNNB1, CUL5, CWF19L1, CXCL12, CYB5B, CYB5D2, CYBA, CYLD, CYP2R1, DAPP1, DBNDD1, DBR1,
DDB2, DDX50, DEAF1, DEF8, DEMA1, DHRS7B, DIO2, DIPK1A, DIPK2A, DNAJA2, DNAJB11, DNAJB9, DNAJC5, DNHD1, DNPH1, DPH6, DPYSL2, DUS4L, DUSP22, DUSP5, DYNC1LI2, DYNLRB2, EARS2, EBAG9, EBP,
EGR4, EHHADH, EID2B, EIF1B, EIF4A2, ELMOD2, ELOB, ELOVL2, ELOVL4, ELOVL7, EMC3, EMC8, EMP2, ENO1-AS1, ENOPH1, ENPP2, EPB41L4B, EPB41L5, EPC1, EPHA7, EPHB4, ERCC4, ERCC6L2-AS1, ERLIN2, ESRP1,
ESRP2, ESYT2, ETNK1, EXOG, FAM107B, FAM181B, FAM201A, FAM216A, FAM76A, FAM85A, FAM8A1, FAM9C, FANCA, FAS, FASLG, FBN1, FBXL4, FBXO32, FBXO8, FCGR2B, FCGR2C, FGD5-AS1, FGFRL1, FGGY, FMN2,
FNIP2, FTO, GAB1, GATM, GCNT2, GCSHP5, GET1, GFM1, GGCX, GGH, GINS2, GINS3, GIT2, GK, GK3, GLRB, GLT8D1, GMPS, GNB4, GPM6A, GPM6B, GPR180, GPR27, GPR62, GREB1,
GRPEL2, GSE1, GSK3A, GSPT1, GUSBP1, GYPA, H18218, H2AC8, H2BC8, H2BP1, H3C10, H40696, H61459, HEATR3, HELQ, HEMK2, HERPUD1, HGSNAT, HIP1, HMBOX1, HOXA5, HPS3, HSBP1, HSD17B6, HSDL1,
HSF2, HSP90AB1, HSPA14, HSPA1B, HTATIP2, ID4, IDH2, IER3IP1, IFNAR1, IFT80, IGFBP7, IL17RB, IL17RD, IL1RAP, ING3, INHA, IQCB1, IQCH, IQCK, ISL2, IST1, ITFG1, ITGAM, ITGB4, JAGN1,
JPH3, JPT2, KCNG3, KCNJ2, KCNJ5, KDSR, KISS1R, KLF2, KLF5, KLHL22, KNOP1, KRCC1, KRTAP7-1, LACTB2, LAMA4, LCN12, LEPROTL1, LGR5, LIAT1, LIF, LINC00339, LINC00467, LINC00566, LINC00607, LINC00926,
LINC01620, LINC02901, LINGO1, LKAAEAR1, LMBRD1, LOC100128822, LOC100130219, LOC100130275, LOC100287676, LOC100505711, LOC100505738, LOC100505978, LOC100506259, LOC100506676, LOC100506762, LOC100506847, LOC100506942, LOC100506963, LOC100507201, LOC100507265, LOC100507455, LOC202781, LOC283861, LOC338817, LOC339622,
LOC339803, LOC401068, LOC595101, LOC642533, LOC646903, LOC727916, LOC728613, LOC729680, LOC729870, LOC729887, LOC730139, LOC81691, LONP2, LONRF1, LPCAT2, LPGAT1, LPP, LRCH4, LRP3, LRRCC1, LRRIQ3, LSG1, LSM14A, LTAP1, MACC1,
MAF, MAGEA3, MAGT1, MAP1LC3B, MAP3K14-AS1, MAP7D2, MAPK11, MARVELD3, MASP2, MAST4, MBTPS1, MBTPS2, MCMDC2, MCPH1, MDH1B, MED30, MET, METTL23, METTL26, METTL9, MGAT4A, MIR570HG, MKRN1, MLYCD, MMD,
MON1B, MORN1, MOSMO, MPHOSPH6, MRPL57, MRPS22, MRPS25, MTHFSD, MUC20, MYEF2, MYL1, MYO5A, MYO7B, N64762, NAA50, NAA60, NAE1, NALCN, NANOS1, NAP1L3, NBN, NBPF1, NCK1, NDFIP2, NDUFAB1,
NDUFB10, NETO2, NHS, NIP7, NIPAL1, NIPAL2, NIPSNAP3A, NKAIN2, NMRK1, NM_024735, NOBOX, NPEPL1, NR2F2, NRARP, NRCAM, NRXN3, NUCB2, NUDT21, NUDT7, NUTF2, ODF2L, OGFOD1, OGFRL1, OLMALINC, ORC6,
OSBPL11, OSTM1, OTUD6B, OXR1, PABPC4L, PAM, PBLD, PCDH19, PCDH9, PCMT1, PCOLCE2, PDCD4, PDP2, PET117, PEX13, PEX3, PFN2, PGRMC1, PHF10, PHF20, PHKB, PHLDA1, PIGF, PIGK, PIGN,
PIGP, PIGV, PIGX, PKP2, PLAGL1, PLCG2, PLIN5, PLOD2, PLPP5, POFUT2, POGLUT1, POLQ, POLR2C, POLR3K, PON2, POP7, POPDC1, PPHLN1, PPM1D, PPM1L, PPP1R11, PPP1R14C, PPP1R14D, PPP1R2, PPP1R3A,
PPP5D1P, PRAME, PRDM13, PRDX4, PREP, PREX2, PRIM2, PRKAR2B, PRKCB, PRSS23, PRTFDC1, PRXL2A, PSENEN, PSMD5, PSMD7, PSTPIP2, PTER, PURPL, PYCR1, PYGM, QKI, R63824, RAB25, RAB2A, RAB37,
RAB39B, RAB40B, RAB40C, RAB9A, RABGGTB, RAD18, RALGAPA2, RANBP9, RBBP6, RBBP7, RBL2, RBM17, RBM48, RBM8A, RBSN, REEP1, RELL1, REPS2, RFT1, RHOF, RHOT1, RIOK1, RMDN1, RMI2, RNASE4,
RNASEH2B, RNF13, RNF138, RNF144A, RNF166, RNF170, RNF175, ROBO2, RORA, RPA2, RPL13, RPS15, RPS15A, RPS6KA6, RPUSD3, RTN4, RWDD1, SALL4, SAYSD1, SCARB2, SCML1, SDK2, SEC22A, SEC22C, SEC62,
SEC63, SELENOF, SELENOP, SELENOS, SEMA3B, SENP6, SEPTIN6, SERINC3, SERINC5, SERPINI1, SESN1, SETD9, SETMAR, SF1, SFRP1, SFRP2, SFXN2, SH3BGR, SHCBP1, SIRT5, SLC12A2, SLC12A4, SLC1A2, SLC20A2, SLC25A32,
SLC2A10, SLC30A5, SLC35A1, SLC35H1, SLC39A4, SLC44A5, SLC49A4, SLC5A4, SLC6A11, SLCO1A2, SLIT2, SMIM43, SNHG12, SNHG9, SNX1, SNX22, SNX4, SOWAHC, SOX30, SOX7, SPAG11A, SPAG16, SPARCL1, SPART, SPATA17,
SPATA18, SPATA46, SPCS1, SPG7, SQLE, SRD5A1, SRD5A2, SRD5A3, SRGAP3, SRPRB, SRPX, SRSF11, SSH1, SSR1, SSX2B, ST6GALNAC3, STOML1, STRN, STS, SUFU, SULT1A1, SULT1A2, SULT1A4, SVIP, SYNCRIP,
SYPL1, TAF1C, TAMM41, TBC1D16, TBC1D24, TBL1XR1, TCAIM, TCF25, TCFL5, TCTN1, TDRD3, TENT4B, TERF1, TERF2IP, TES, TFRC, THNSL1, THUMPD1, THUMPD3, TIMM21, TIMMDC1, TIPIN, TK2, TM2D3, TM7SF3,
TMED7, TMEM106C, TMEM107, TMEM135, TMEM14C, TMEM168, TMEM17, TMEM170A, TMEM176B, TMEM18, TMEM186, TMEM234, TMEM254, TMEM255A, TMEM38B, TMEM39A, TMEM45A, TMEM50A, TMEM50B, TMF1, TMTC4, TMX3, TMX4, TNFRSF10D, TNMD,
TOMM20, TPM1, TPPP, TRAM1, TRAPPC13, TRAPPC2L, TRBV27, TRIB3, TRMT11, TRPC1, TSC22D3, TSEN15, TSEN2, TSPAN31, TSPAN6, TUBE1, TUBGCP5, TXNDC15, TXNL4B, TXNRD3, TYW3, U53823, UFL1, ULK2, UNC50,
UPF3A, UQCC4, USO1, USP10, USP14, USP33, USP7, UTP4, VKORC1, VLDLR, VPS35, VPS54, W58461, W90010, WDR27, WDR44, WLS, WTAP, WWOX, XK, YIPF5, YPEL1, ZCCHC14, ZDHHC14, ZFP1,
ZFP28, ZFP90, ZFPM1, ZIC5, ZKSCAN7, ZMAT3, ZMYM6, ZNF137P, ZNF165, ZNF200, ZNF23, ZNF232, ZNF239, ZNF257, ZNF267, ZNF280D, ZNF319, ZNF32, ZNF320, ZNF43, ZNF44, ZNF468, ZNF492, ZNF501, ZNF542P,
ZNF599, ZNF600, ZNF610, ZNF627, ZNF649, ZNF667-AS1, ZNF677, ZNF700, ZNF747, ZNF777, ZNF83, ZNF844, ZNF85, ZNF879, ZNF880, ZNF91, ZNRF2P1, ZZZ3

Down-regulated or lower (844):
1557883_A_AT, 207881_AT, 214362_AT, 216565_X_AT, 220881_AT, 228103_S_AT, 228721_AT, 236242_AT, 236303_AT, 236590_AT, 237821_AT, 240020_AT, 241520_X_AT, 244802_AT, AA489100, AA648506, AA706790, AA748613, AA928257, AA973551, AAMP, AB037854, ABCA8, ABCB1, ABI2,
ACACB, ACADL, ACLY, ACOT1, ACTR10, ACTR3, ACVR1C, ADA, AF131830, AF289576, AF333077, AF339798, AGFG1, AGO2, AGPS, AGTR2, AHSA1, AI018793, AI203608, AI349737, AI356003, AI446064, AI457965, AI674915, AI675308,
AJUBA, AK000165, AK024355, AK025101, AK026905, AK057226, AKAP7, AKR1C1, AKR1C2, AKR1C3, AKR1C4, AL138240, AL832691, AL833022, ALOX5, ALS2, AMIGO2, AMMECR1, AMMECR1L, AMPH, ANAPC1, ANGPT1, ANKFY1, ANKRD10, ANKRD65,
ANLN, ANXA2, AP2B1, AP4S1, APOBEC3B, APOE, APPBP2, ARF6, ARHGAP11A, ARHGEF39, ARHGEF40, ARID4B, ARL4A, ARL4C, ARL5A, ARLN, ARPC2, ARVCF, ASB1, ASGR2, ASMTL-AS1, ATG14, ATG2B, ATG4B, ATIC,
ATP2B3, AU143882, AU151342, AU159412, AURKA, AV700626, AV729557, AVL9, AW086205, AW136032, AW162011, AW207524, AW293826, AW294604, AW779917, BAG5, BARD1, BAZ1B, BAZ2A, BAZ2B, BBS9, BC007113, BC015161, BC016970, BC027448,
BC029890, BC035178, BC036397, BC037197, BC038193, BC038759, BC040287, BC043262, BCL11B, BCL2L11, BCORL1, BCR, BCS1L, BDP1, BE670141, BE670974, BE856028, BECN1, BF244402, BF508564, BF508930, BF844863, BG707911, BG721449, BMP2,
BMPR2, BRF1, BTBD10, BTBD7, BTN3A1, BUB1, BUB1B, BUD23, BZW1, C14orf119, C14orf132, C1GALT1, CACUL1, CALCB, CAPRIN1, CCDC107, CCDC71L, CCDC93, CCL2, CCN1, CCND1, CCND2, CCNK, CCNT2, CCNYL1,
CCZ1B, CD24, CDADC1, CDCA3, CDK11A, CDK13, CDK15, CDK6, CDKN2B, CDKN2C, CDKN3, CELA3A, CELF1, CENPA, CENPF, CEP128, CFAP74, CGA, CHML, CHMP4A, CHMP4C, CHN1, CHP1, CHRDL1, CHRM3,
CIRSR, CKAP5, CLASP1, CLPP, CLTC, CNOT2, CNOT6, CNTN1, COL10A1, COL5A2, COPS7A, COPS8, COPS9, COQ10B, COXFA4, CPNE1, CREB1, CRYBB2P1, CSRNP3, CSRP1, CT47A1, CTNND1, CUL3, CWC27, CXCR4,
CXXC4, CYBRD1, CYCS, CYP1A2, DBF4, DBI, DCAF4, DDX18, DDX24, DDX39A, DDX6, DEFB129, DHRS2, DHRS7, DISP2, DLX2, DMAC2L, DMRT1, DMRT3, DNAH3, DNAJB6, DNAJC10, DNAJC9-AS1, DNER, DNM3,
DPH2, DTNA, DTYMK, DYNC1I2, DYRK1A, ECH1, EDNRB, EFCAB11, EFCAB14, EGOT, EIF2AK1, EIF2B2, EIF3D, EIF4H, EIF5, ELSPBP1, EMILIN2, EML3, EN1, ENO2, ENSA, EP300, EPAS1, EPB41L3, EPB41L4A,
EPHA3, EPHA6, EPPK1, ERCC3, ERCC6L, FAM133DP, FAM171B, FAM220A, FANCM, FBXL18, FBXW2, FEN1, FGB, FGF13, FIBIN, FIBP, FIGN, FKBP11, FLJ44342, FN1, FNDC3A, FNTB, FOXK1, FOXN3, FRMD6,
FTSJ3, FZD1, G2E3, GABARAP, GAL, GARS1, GATA2, GATAD1, GBP1, GCNA, GDF2, GGT1, GHR, GID8, GIGYF2, GLCCI1, GLI3, GMIP, GMPR2, GNA12, GNA13, GNAI1, GNG2, GNG4, GON4L,
GORASP2, GPAM, GPCPD1, GPD2, GPR21, GPSM2, GRB10, GREM1, GRK4, GSPT2, GSTK1, GTF3C3, GTF3C4, GUSBP11, H14374, H2AZ2, HDAC2, HECW2, HELZ2, HEXIM1, HJURP, HLA-DQB2, HLA-DRB4, HMGB1, HMOX1,
HNMT, HNRNPA2B1, HNRNPA3, HOXA10, HOXD10, HOXD3, HSPA4, HSPA9, HSPB1, HSPB8, HTATSF1, HYCC1, HYCC2, ID1, ID2, ID3, IDE, IDH1, IER3, IFI16, IGF2BP3, IGFBP5, IK, IL21R, IMP4,
INF2, INPP1, ISL1, ITCH, ITGAV, JAK3, JPX, KBTBD2, KCNJ8, KCTD21, KCTD7, KDM4A, KDM4B, KDM5B, KDR, KIF13A, KIF20B, KIF2C, KIF4A, KIRREL1, KLC1, KLF10, KLF6, KLHDC7A, KLHL28,
KLHL7, KMT2E, KRT18, KRTAP19-3, KRTAP2-2, KRTAP4-1, KSR1, LGALS3, LIFR, LILRA3, LIMK1, LIMS1, LINC01148, LOC100093631, LOC100130456, LOC100131067, LOC100286993, LOC100287808, LOC100288092, LOC100505576, LOC100505584, LOC100505608, LOC100505761, LOC100505862, LOC100505983,
LOC100506231, LOC100506319, LOC100506713, LOC100506748, LOC100506922, LOC150381, LOC150776, LOC338620, LOC339240, LOC375295, LOC389834, LOC642313, LOC646762, LOC729020, LRATD1, LRCH1, LRRC23, LRRC7, LSAMP, LSM5, LUM, LY6K, LYPD1, LYSET, LYZL4,
MAGED1, MAML1, MAOA, MAP3K2, MAP3K6, MAP4K5, MAPK1, MAPK1IP1L, MARCHF7, MARK3, MATR3, MAX, MCTP2, MDH2, MERTK, METTL17, METTL21A, METTL3, METTL8, MFF, MGA, MINDY4, MIOS, MLLT10, MMP15,
MNAT1, MOB3A, MREG, MRM2, MRPL44, MSL1, MT1E, MT1F, MT1G, MT1H, MT1HL1, MT1X, MT2A, MTERF1, MTERF4, MTHFD1, MTMR4, MTX2, MUC16, MYO1B, MYOF, MZT2A, MZT2B, N36762, N4BP3,
NAA30, NABP1, NAP1L2, NAPRT, NAV1, NCKAP1, NCKAP5, NDC80, NDRG2, NDUFA10, NDUFB3, NDUFV3, NEDD4L, NEK2, NEK9, NEMF, NF1, NFE2L2, NFKBIA, NFYC, NIFK, NMT1, NPAS1, NPY, NR0B1,
NR3C1, NR4A2, NRDE2, NRP2, NSMAF, NSRP1, NSUN5, NTN5, NUBPL, NUDCD3, OAS3, OLAH, OPTN, OR6W1P, ORC2, ORMDL1, OSBPL10, OXA1L, PAPOLA, PBRM1, PBX1, PCDH20, PCDHA1, PCLO, PCNX1,
PDE6D, PENK, PET100, PFKM, PGRMC2, PHC2, PHF14, PHF23, PIAS1, PIGH, PIK3C2A, PIK3R3, PIKFYVE, PIP5K1B, PKP4, PLAGL2, PLEK2, PLEKHA3, PLEKHB2, PLEKHM3, POC1A, POLR1B, POLR1F, POLR2D, POMT2,
PPA2, PPIA, PPIG, PPP1CA, PPP1R1A, PPP1R7, PPP2R2B, PPP2R5E, PPP4R3A, PRC1, PRDM2, PRKAA1, PRKRA, PRMT5, PRPF31, PRPF40A, PRPS1, PRR11, PRR5-ARHGAP8, PRUNE1, PSEN1, PSG9, PSMA3-AS1, PSMB5, PSMC5,
PSMD1, PSMD6, PTEN, PTENP1, PTGER2, PTPN12, PTPRO, PURB, PWRN1, PWWP3B, R20647, R3HDM1, RAB3C, RAB3GAP1, RABGAP1, RAC1, RAC2, RALA, RALB, RANBP2, RAPGEF5, RASA3, RB1CC1, RBAK, RBM25,
RBM26, RBM4, RBM5, RBMS1, RBMS2, RBMY1J, RCC1L, RELL2, REXO2, RFC2, RFC3, RGPD6, RHOBTB3, RHOQ, RHOU, RIF1, RNASE1, RNASET2, RND3, RNF115, RNF216, RNPC3, ROBO4, RSBN1L, RTN1,
S100A11, SALL2, SAMD5, SAMD9, SAP130, SC5D, SCAMP5, SCIN, SCRG1, SCRN1, SEC23A, SEC61G, SEPTIN10, SEPTIN2, SERBP1, SERPINE2, SETD7, SF3B1, SGO2, SGPP1, SH3BP5, SHE, SIK3, SIPA1L2, SKA2,
SKAP2, SLC16A14, SLC16A3, SLC17A3, SLC20A1, SLC25A12, SLC27A5, SLC2A3, SLC35D2, SLC38A6, SLC6A15, SLC7A11, SLIRP, SLURP1, SMAD2, SMAD6, SMAD7, SNAI2, SNAPC3, SNHG4, SNW1, SNX13, SON, SORCS1, SOX11,
SOX9, SP110, SP3, SPAG9, SPATA7, SPC25, SPINK13, SPMIP8, SPOCK1, SPOPL, SPTBN2, SRA1, SSB, SSTR5-AS1, SSX3, ST6GAL2, ST8SIA4, STAG1, STAG2, STAG3L4, STARD3NL, STAT1, STAT5B, STK16, STK17A,
STK32A, STYX, SULT1C4, SUMO3, SUPT16H, SUSD3, SYNJ2, SYNPO2, SYT1, T86159, T95152, TAC1, TAGAP, TAS2R1, TASOR, TAX1BP1, TCF3, TCL6, TEAD3, TEX14, TEX261, TFCP2L1, TFF3, THBS2, THOC5,
TIGD1, TINF2, TLK1, TLK2, TM4SF1, TMBIM4, TMEM198, TMEM237, TMEM243, TMEM248, TMEM259, TMEM260, TMEM60, TMOD1, TMSB4XP8, TNC, TNFRSF9, TNNT2, TNRC6C, TOP1, TOX4, TPST1, TPX2, TRIM10, TRIM3,
TRIM37, TRIM6, TRIP11, TRIP12, TRPS1, TSN, TSPAN7, TTC14, TTC3, TTC38, TTL, TUBA1B, TUBA3C, TUG1, TUSC1, TUSC2, TWIST1, TXN2, TXNIP, U63542, U64494, UBE2E3, UBE2QL1, UBE2Z, UBL3,
UBL7, UBR3, UBXN2B, UGGT1, UPP1, USP24, VARS1, VAV1, VEGFC, VIM, VIPAS39, VMA22, VWDE, W68845, WARS1, WDFY1, WDHD1, WDR12, WDR20, WDR33, WDR36, WDR75, XPO4, XRCC5, ZBTB35,
ZC3H14, ZC3H15, ZC3H8, ZCCHC12, ZCCHC7, ZEB1, ZEB2, ZFAND2B, ZFYVE21, ZFYVE26, ZNF12, ZNF182, ZNF230, ZNF354B, ZNF544, ZNF562, ZNF572, ZNF713, ZNF786
